# ZNF716

Organism: Homo sapiens
Source: CM4AI KOLF21J CRISPRi Gene Perturbation Atlas, Harmonizome

Up-regulated genes (240):
ABCA4, ADGRA1, AHSG, AKR1C1, AMIGO1, APOA2, APOL1, ASIC4, ASZ1, ATP13A5, ATP5F1B, BTBD18, C10orf67, C11orf96, C19orf67, C8G, CA4, CABP7, CACNA2D4, CALHM1, CAPN5, CBLIF, CCDC42, CCL27, CCN3,
CD22, CD274, CDKN3, CELA3B, CFAP100, CFAP45, CLDN10, CLDN9, CMTM1, COL3A1, CRYGC, CTSE, CTXN2, CXCL13, CXXC1, DAO, DDX39A, DENR, DGAT2, DHPS, DHX30, DNAH10, DOK7, DRD2, DRD5,
DUSP29, ECT2L, EMP1, EPPIN, ERFL, ETV3, ETV3L, FADS6, FAF2, FAM114A1, FAM167A, FAM3C, FBXO34, FCHO2, FCRL5, FGF17, FGF8, FITM1, FMR1NB, FOSL2, FOXJ1, FOXN4, FPR2, FREY1, FSD1,
FXYD2, FZD1, G6PC1, GABRR2, GADL1, GCNT7, GET4, GJB5, GK3, GLT1D1, GOLGA8K, GPR35, GPRC5D, GPRC6A, GPX7, GRAMD1C, GSTA3, GTF3C4, GUCY2F, H2AC1, HACD3, HAND2, HCRTR2, HGD, HHEX,
HLF, HTR1B, HTT, IAPP, IFNL4, IGSF8, IL18R1, IL1A, IMPG2, ITK, KANSL1, KCNA2, KCNA5, KCNG2, KCNJ13, KCNK7, KCNRG, KHDC1L, KLHL12, KLHL34, LCT, LIME1, LOC124902436, LRRC19, LRRC72,
LRRC74A, LRTM1, LST1, LY6S, MAGEA2, MANSC1, MAP4K1, MAST1, MRFAP1L2, MS4A4E, MSX1, MSX2, MTCP1, MYLK2, MYO1G, NCBP3, NEDD1, NKAPL, NPFF, NRGN, NRIP3, OASL, OLIG3, OPRK1, OPRL1,
OR10A3, OR14A16, OR3A1, OR52N5, OR5A1, ORM2, PARS2, PCDH12, PCDHGA2, PCDHGB6, PDZD9, PGA5, PI16, PLEK2, PLEKHN1, PLGLB1, PLXNA2, POMT1, POU4F1, PROM2, PRR23A, PRR29, PRSS57, PTGDR, PVRIG,
RAG2, RASGRF1, RASL10A, RDH8, RHOXF2, ROS1, RRH, RUMY1, RUNX3, S100A14, SARM1, SCN1A, SCNN1B, SEPTIN12, SFRP5, SHISAL2A, SHKBP1, SHOX2, SIX1, SKIC3, SLC13A5, SLC22A7, SLC23A3, SLC25A41, SLC6A3,
SMCP, SMIM38, SMPX, SMTNL1, SMYD1, SNAI2, SNX30, SP140L, SPATA9, SPINT3, SPIRE1, SPMAP1, SSTR1, STAP1, SUMO2, TACSTD2, TBC1D21, TBC1D22A, TBC1D26, TBX10, TLE3, TMIE, TNFSF4, TPPP3, TREX2,
TSPAN8, TTBK1, TUBA4B, UGT8, USP43, VCP, VNN2, VSTM2A, VWA3A, WEE2, WFDC13, XK, ZFP57, ZNF441, ZNF596
